Organism: Mus musculus (genes given as human orthologs)
Source: Harmonizome dataset GEO Signatures of Differentially Expressed Genes for Transcription Factor Perturbations
Set type: transcription factor perturbation
Association: gene-transcription factor associations by differential expression of gene following perturbation of transcription factor
Measurement: gene expression by microarray

Increased expression (862):
TRIB3, ZSWIM7, MRPL18, LDB1, RPS10, RPLP1, COX7C, SNCA, RPS29, TFDP2, FCER1A, TDRD3, YPEL3, REC8, COX6B1, P4HA2, RPS12, ANKS3, POLR2D, UBE2B, TIMMDC1, RRP1B, METAP1D, ESYT2, RPL10A,
BNIP3L, SHMT2, GRAP2, RARG, PSMB4, PLEKHM1, RPL7, PBDC1, NDUFS3, ORC6, TMEM200B, CACNB4, CRIPT, ZFAND6, KCTD20, CCNG1, SUMO2, RPL23, RPL38, CPA3, SPOP, CDKN1A, RPS19, FAM220A, TSC1,
MRGPRG, HAT1, FBXO10, CITED4, RHOBTB2, EIF3D, VWA5A, MOB1B, RPS2, ACSL1, TAX1BP1, GNB1, HMGCL, ISCA1, CHIC2, CENPW, NDUFB6, CDC37L1, SDCBP, HINT1, RPL10, MRPS7, DENND2B, MPP1, YPEL5,
UBE2F, CCDC174, FBXW2, NME4, OST4, IFI27L1, CEP97, ATP5PO, EXOSC10, H2AC20, RPL24, BOLA3, EIF5, UBL7, NACAD, TMEM14C, HDGF, ALAS2, DENND6A, SEC61G, ELOVL1, ELF2, VAMP7, MCM10, BIRC5,
TRIM10, GARS1, ZNF394, HBP1, SNX15, DAPK2, ZFTRAF1, NUP43, ENTPD4, OAZ1, FBXO9, LZTR1, RPL26, TCEAL8, PSMA7, TBCEL, FIS1, STXBP5L, TXNRD2, TBK1, TMEM128, TIMM8B, LSM4, EEF1A1, SF3B5,
MED8, MRPS10, USP45, TENT5C, ACADS, RPL35, CLDN9, RFESD, SMIM15, RPS27A, CMAS, ERLEC1, JMJD8, UBE2D3, RPL31, MPC2, PRXL2A, RNF14, PNPLA8, MARCHF2, PRLR, SURF2, PSMC3IP, GLO1, NT5C3A,
ABCB4, RPL36, ZDHHC6, YIPF4, ZNHIT3, TIPIN, KCMF1, PSMD7, NUPR1, RPL12, SDHC, MSI2, PYCR2, ASNS, RPL23A, RPP25L, DIAPH3, ISG20, PGRMC2, HIPK1, TGM2, CRLF3, UBE2M, EIF3F, PSMB2,
COX8A, CHP1, H2AC21, PABPC1, HPF1, MPHOSPH6, PHF5A, CXXC1, QRICH1, TAF11, MRPS18A, XPA, MAP3K1, MRPL34, UBE2O, RFT1, AKAP7, FTH1, COQ6, PSMC2, CSNK1D, C1QTNF4, KCNC4, NRDC, DYNLT2,
SNRPF, AUH, TANGO2, PRMT5, RAB6A, RPS5, KLF16, SRP9, INPP5J, HMGA1, MCM5, DNAJB6, COL5A1, ZC3H13, PTPRE, MFF, SLC12A2, NPRL3, ATP13A3, UBE2L6, HYPK, DTWD1, RPS6KA1, SCNM1, RPS3,
STEAP3, GIPC1, LCOR, GADD45G, TOR1B, S100A6, UQCR11, FAM216A, AKT3, ZC3H18, DYNLL1, LARS1, SARS1, NDUFAF4, MSRB2, RAB8A, UQCR10, CIRSR, CDR2, RPS15, FCHO2, MAK16, SERINC1, KNSTRN, APIP,
HMCES, LRRC57, CTSB, EIF2B5, ATG12, MMP1, MEF2A, CAT, KIF23, BARD1, CISH, PSMA4, DHRS11, POC1B, PDZD11, ZSCAN21, PPP1CA, TAF13, RPN2, ACSS1, CCT6A, RPL8, UBA7, OAT, HAGH,
BEX4, SLC25A39, SRSF10, ST3GAL5, ATF4, CCNDBP1, UBOX5, ABCF2, SPECC1, PLEK2, CKLF, RPS27L, MAPDA, CLEC10A, TARBP2, SERTAD2, PRPF38A, HSPBAP1, KCNK5, RIOK3, STAB2, PI4K2B, AMER2, PAQR9, MRS2,
NSMF, NCBP2, GRINA, RPL29, UAP1, SNRPA, CUTA, MRPL22, CNP, ALS2, VOPP1, ST3GAL3, ATP5MG, KATNAL1, BRIX1, UBE2K, PARD6A, RNF167, MKRN1, DNAJC6, AP1AR, MRPS11, ABHD4, CILK1, SF3A3,
RPS9, TMEM107, RSL1D1, GADD45A, NDUFA2, WDR46, PROKR1, TNK1, EXT1, DAZAP2, ICAM1, RPS16, BAG1, NDUFV1, PSMC1, CPM, BTF3, PML, HPRT1, MUS81, MOSMO, MRPS16, ADK, ROBO2, DUSP11,
MRPL37, CYP26A1, PFKM, PROM2, ATP5F1E, LSM14B, ERICH2, EPB41, FZD4, BCL2L1, BOP1, CDC6, RNASE4, PEX16, RPL27A, FEM1C, BACH1, TMEM256, TRIM26, STK24, COX4I1, MRPL42, ERCC5, GNL2, EME1,
PIGF, SLX9, PGAP6, RAB5IF, MRPL11, RPS11, RANBP1, F2R, NDUFC1, BCL11A, KBTBD4, AFG3L2, GCLM, SBNO1, ERFE, VANGL1, SELENOW, EGFL7, TAMM41, RNF11, POR, HECTD3, TSEN15, VARS2, SMOX,
COX5B, TOMM22, SLC48A1, NGDN, NUP62, RAMAC, ZNF410, ISCU, TSC2, RNF10, SP140, PER2, ACOT7, YOD1, HACD4, DUSP19, FEZF2, RIDA, PALM2AKAP2, SNRPD2, TSPAN14, POLR2L, HLA-DQA1, FANCM, DAPP1,
TMEM147, MRPL40, TAOK3, GDE1, SNUPN, SOAT2, CHAC1, FAHD1, GSTP1, TTC33, RPL27, RANGAP1, HSDL1, SFXN1, FTSJ1, SF1, PUM1, RRM2, SEMA5A, GIN1, AIMP2, SCHIP1, SLC25A38, NOA1, UBE2Q1,
SOD1, TBXAS1, KLF1, PPIL1, NOC4L, ZNF276, PSMD12, GDA, CRAMP1, TAPT1, PNPLA2, H2AC11, CEP295, SNRPG, SEC62, VCF1, YJU2, CDT1, SNX8, NMT1, SLC9A1, BCL9, XPNPEP1, NFS1, SS18L2,
SARAF, COPS5, LCMT1, STK3, ADAMTSL5, HYCC1, ZNF639, TXNL4A, TIMM17A, SELENOT, COPG1, DAD1, ERG28, DENND10, WBP2, PSMG2, ACKR1, FURIN, MRPL46, POLR1F, TPD52L2, CREBBP, MDM2, AFG3L1P, CIAO2B,
PIP4K2C, LOC101928991, ETFRF1, ASB1, RABGGTB, TMEM59, TMLHE, U2AF1L4, JADE1, RELN, ENO3, PCYT1A, SWT1, FECH, IFNA6, PPP1R16B, SH3GLB1, SQSTM1, EIF4A1, TEX30, COXFA4, RESF1, TNFRSF10B, TAF10, PSME3,
CYCS, TSC22D2, BPTF, PDK3, MRPS22, RPL13A, AIMP1, RPS20, FXR1, GAPVD1, PDZK1IP1, PSMB3, SPATA24, CFLAR, TROAP, TMEM208, GPX4, SEC61A2, BLM, NDUFS7, RAB5B, DNAAF1, MED22, COA4, LOC102288414,
ZNF32, R3HDM4, RSAD2, EIF4EBP1, PFDN4, DNAJC3, SLC52A2, RBX1, ARL4A, SALL1, ITPR2, HLA-DMA, ELP5, GBA1, NDRG2, EIF2A, CD74, MRPL23, GSPT1, ADIPOR2, DARS2, DNAJC19, SPTA1, DAG1, KRTCAP3,
DHX58, TOPBP1, OGA, COPE, SHISA5, MMP19, PPP1CB, AGPAT4, DPH1, TRMT61A, PLXNA2, NUDT7, MED11, HLA-DOA, CRLF1, GPCPD1, UCK2, CFAP119, RFFL, HDAC2, IDH3B, H3C7, CCNQP1, ANAPC5, UPK1B,
JPT1, MFN2, TCAIM, LRPAP1, ETFA, GIMAP6, EIF3L, CD2, DEGS1, PKN2, SCIN, UQCC2, RARS1, POMT2, PGGT1B, DAP3, SLC30A10, ATL3, WWP2, H2AC12, S100A9, HLA-DQB1, KIZ, VRK2, TBP,
POLR2J, MTHFS, SIAH1, CHCHD1, ZBTB5, RPS8, MKNK1, CDKN3, SESN1, LIMD1, NDUFA8, TMED4, SMPD1, PSMC4, FGFR1OP2, IRF2, WDFY1, EEF1E1, MUC13, DRC2, RMC1, NDUFA6, ATP6AP2, ZNF219, ANK2,
LMNA, MZT2A, LDB3, INPP5K, H2AZ1, HSD17B1, SERTAD3, ECSIT, PSMB1, LSM12, COX18, NUSAP1, YPEL4, PMM1, SNRNP25, SPIB, GCH1, BTRC, CHST3, NDUFV2, PDCD10, PARP2, PSMA5, PDE6D, EEF1G,
CBR1, SRA1, TPRKB, CWF19L1, IRAK2, BPNT2, TRMT2A, PHF10, EBP, NUP210, PSMD10, H2AC15, LGR6, TAF12, SYNRG, ALDH1A1, MAP2K4, BAG5, METTL6, TRMT10C, MED12, BCAP29, FARSB, POLR3B, TRAPPC2L,
ZZEF1, KCNN4, BCCIP, RNASEH1, DYNC1LI2, ZBTB35, HINT3, DPY30, EIF3G, CHCHD6, MRPS17, CCNY, IGBP1, TMEM263, LSM10, WDR45, ERCC3, CPEB3, NAA30, C8G, ODF2, RPL34, OAZ2, NUDT2, CENPM,
RRAGD, VDAC1, NCCRP1, GNAS, NCOA4, MS4A3, DNAJC9, CDK2AP1, ZFP2, ZNF511, CRYL1, PEX7, TFB1M, CD59, DNAJB2, ST6GAL1, SPAG7, CYC1, KEAP1, GZF1, ZCCHC24, VPS4A, ISY1, CBX3, RBM33,
RGCC, GUCA1B, INO80C, ZNF672, SRSF3, BTLA, ETFB, ACADSB, TIMM10B, CAD, ACSL5, FBXL3, NDUFAB1, GUK1, PHTF2, PAQR5, CCDC47, SHC1, LYSMD1, NUTF2, LEFTY1, SELENOH, RNF146, PDAP1, ATP5MC3,
NAP1L4, FKBP2, EMC3, DHPS, TSLIG1, THAP4, BABAM2, ACOT9, TECR, TRIM23, SIRT2, AGTR1, RCBTB1, TPRG1, MTHFD2, TBX6, PKNOX1, PPA2, RPL11, RARS2, AMDHD2, ETF1, NUP50, FANCA, TMEM223,
DGKZ, CIB1, DPM2, CCDC124, HNRNPLL, H2AC7, FADD, MEMO1, DENND4A, SAMD4A, NPC1, PCMT1, NDUFS8, EBNA1BP2, EIF1AD, CREB3L2, ATP6V0D1, SELENBP1, SLC25A47, GDI1, PMVK, PTGR2, MRPS24, LONP1, SNN,
RPL21, PPIF, MYD88, NDUFA10, KIF22, STAT6, VKORC1, COPS9, ZBTB7A, SEC31A, LRWD1, FAM193B, CEP57L1, DBI, MTMR3, ZFHX4, SLC25A10, VRK1, HUWE1, KDM3A, MLKL, RER1, CD33, UNC119B, FANCE,
GHITM, NDUFB8, PSMA2, TCEANC2, HLA-DOB, CEBPD, KLHL17, SCARA5, RCL1, FCER1G, DTD1, TRAF3IP3

Decreased expression (572):
FRA10AC1, FZD5, FRYL, SNRPD1, RTL8B, SLC25A16, WBP1, ATP6V0A2, DLGAP4, ALDH4A1, EEF2K, AIFM1, LY6D, PTP4A2, COQ7, RALGPS2, DYRK3, CCND3, TNRC6A, UROS, MRPS33, VMA12, COX5A, AP1G2, ADGRE1,
NAA10, NME2, SOX6, SVBP, RALBP1, ADD2, PPP5C, UBAP2, CERS2, CCL5, ATP5PF, EMC7, DHRS7B, IQGAP2, RPL4, RNASE6, QARS, ZNF654, FAM50A, HDAC4, ZNF655, XIST, UNC93B1, NAA25, SUPT4H1,
LTAP1, ELOB, SMG6, ALKBH3, ALG9, BCLAF1, OSGEPL1, ARFGAP1, PLCB2, RPLP0, CIPC, CHD2, ABCA3, PMF1, PPP1R35, TAF9B, ELP1, MAPK8, TSR3, GVINP1, FNTA, FFAR2, REEP6, ACADM, ATXN2L,
PSMD9, CCNA2, MIX23, EP400, AP3B1, RABAC1, ABCB9, RHOT2, CCDC126, AK2, DCAF12, USP16, BOLA2, CD248, ALYREF, POLK, POLI, KBTBD2, TRAFD1, YWHAG, PPFIA1, MIA2, FCMR, DDX49, EBI3,
GRPEL1, RFC3, MLLT3, TMEM131L, NXPE2, SLC46A3, PUF60, LONP2, SKIC8, HSPH1, SEC22B, MAD2L2, DYNLT2B, GTF2E1, NEDD8, NAA20, TERF2, GTF3C5, CENPN, IAH1, ANGPTL6, GABRB1, EFCAB14, RAD23A, DUSP15,
FAF1, BLTP3A, YBX3, HSD3B7, PGGHG, DCTN6, GINS4, NOCT, HSPE1, NOP14, TMEM9B, CAMK1, USP39, SERBP1, RNF214, MARCHF6, EVI5, GLMP, SELENOP, PCGF3, MRTO4, DPP7, UBE2R2, TCP1, RPS6,
RING1, GPBP1, IFNA1, TBC1D7, TUBB1, EIF5A, MRPS12, MAP4K1, SNAP23, APEX1, CARS2, SLC25A5, TRIM28, GCNT1, MED13, CCDC77, USP1, DIABLO, ZCCHC3, TARDBP, AHCY, RPL18A, KLHL26, MRPL54, MRE11,
LRP10, CDCA8, NIP7, SWSAP1, RRN3, ZFPM1, CPNE2, FZR1, PSMD13, IDH3A, SPTB, PGM2, SLC25A3, GSTT2, HOXC4, NINL, CHAF1B, WDR59, FOXRED1, ACAA2, PPA1, GOLGA2, HLA-DRB5, ACTB, SMC5,
MAPK1IP1L, BSDC1, ALKBH8, ALG6, WASHC3, CLPX, TRAF6, CENPL, TRAPPC1, SYNDIG1L, STK17B, GNL3, NCOA5, SLC30A6, MRPL49, ERGIC2, BLVRA, IREB2, SYNGR4, NT5DC2, TFG, MICOS13, PGP, MTIF2, SH3YL1,
AEBP2, IARS1, PPP2CA, APLF, IL27RA, RDH11, CLNS1A, DTYMK, DDX21, EIF4H, LOXL4, EIF2D, KSR1, PSMG1, KDM7A, TGM1, SUZ12, YWHAQ, DTD2, POP5, IL22RA1, PACSIN3, OSGEP, PM20D1, JAK2,
TMEM160, STAB1, CA13, DGUOK, OXLD1, TMCC2, STRIP2, CLSPN, TCF25, SLC25A12, NCK2, FBXO30, GIMAP1, MAPRE1, CCNT2, HSPA8, NUDC, DAAM1, TRIM56, PLGRKT, SLC25A24, EHMT1, PPIE, DTX3L, CYP11B2,
POPDC2, RMDN3, CTPS1, CCDC144BP, CDA, TRAK1, VPS29, CCDC90B, CP, UBP1, SSR4, PTBP3, TMEM120B, DCLRE1B, SCAP, ITGB1BP1, MTHFD1, PPP2CB, ICE2, LMAN2L, PPAT, CAPG, HSPD1, NSMAF, VPS35,
MTPAP, LANCL1, SORD, NFATC3, S1PR2, RTKN2, N4BP2, PFN1, RBM38, S100A8, RFC2, ZWINT, SART3, HACD3, ZNF251, MRPL13, HAX1, TIMM21, E2F3, CDC27, KNTC1, CD79B, WDR13, TTC27, SRRD,
BET1, HNRNPK, AATF, FFAR3, PIP4K2A, STX4, PAIP2, EMC6, UBE2H, DNTTIP1, EXOSC7, USP37, SNORA65, DCAF6, RGS19, ATP8B2, GNPTG, GATC, TEN1, TBCB, PON2, ADRA2C, FXN, IFI30, MRPL58,
SMIM7, TRAM1, SLC22A7, CREG1, KLHL25, SNRPA1, EMC8, CTNNA1, FRRS1, MRPS34, TXNIP, PLEC, SLA2, PPP1R1B, ASXL2, SWAP70, NDUFA5, SDF2, MCM4, HNRNPAB, CTDSP2, IMPDH2, TTC14, KRAS, TOR1A,
TPGS2, NUBP2, CNOT6, SLC41A3, MDH2, TK1, LRRC59, OMP, ZDHHC23, IMMP2L, TRAK2, S100A13, SOX7, RBM45, IFT140, AGFG1, GIMAP8, RPL36AL, VWA7, UBAP1, CALHM2, MTO1, ACADL, CTDNEP1, PEX3,
MRPS23, EIF2B4, RMND5A, CNOT2, CTNNB1, HBQ1, PRR13, EXOSC2, TSFM, BANF1, SNURF, NOP10, DYM, SLC35B4, PSMB6, MPI, DNAJA4, IL20RA, CSRP1, CDC20, SEC61B, MELK, USPL1, SNAP29, GATA1,
TELO2, AREL1, MORC3, RAD54L, CLPP, TRIM6-TRIM34, OVOL2, MGST1, MICU2, CCAR1, TIRAP, CINP, MTA3, RPS4X, DYRK1B, FAU, RLF, COQ3, PSMC3, TUBB4B, SLC1A4, ILKAP, WWP1, PDCD5, EMC4,
MYLK3, RAB5A, PPID, CHD1L, RECQL4, MSH6, JKAMP, FGD2, SLC4A1, KLHDC2, TTC9C, DPP6, ATP5IF1, SGO1, NDUFA13, IFRD2, MRPL15, SPCS1, FDPS, POLE3, TENT4A, RPS13, PCGF5, LRRFIP2, EEF1B2,
SNIP1, MEA1, SEC13, TSPAN8, TMEM40, ALG14, POMP, HACD1, RPP30, DDX46, CCT4, TAAR3P, INTS9, PLEKHO2, BOLA1, USP18, PSMD1, HADHA, UQCRC2, CD99L2, NUDCD2, CHTF8, NDUFS6, ANKRD22, TXNDC15,
MED20, AMD1, SAR1B, AARS1, ADRB2, ANKZF1, TBCA, AKR1A1, DNAJC4, GSK3B, RAB8B, KANSL2, DSEL, RCAN3, NME1, NUP205, ATP5F1D, PTP4A3, MTX1, STARD10, FGF22, DIDO1, MDH1, DCLK2, HLA-DMB,
BECN1, DPH3, RPL19, ENDOD1, SLC2A9, FAM117A, ACSS2, SLC25A11, IKBKG, POLR1H, ARHGAP19, AMER3, IL18BP, RPA1, TMEM33, ASAH2, ABTB1, NDUFA9, ILF2, STRADB, SLC12A1, PARK7, LEPROT, METTL2A, ARPC4,
HECTD1, CTTN, GNAT3, HMGXB3, TPI1, CHD4, GMPR, MNS1, RBM42, GCDH, RNASEH2B, NUBP1, KPNA1, NSA2, HYKK, EIF2S2, FGFRL1, TPST2, GPANK1, TIMM44, MRPS5, NECAP2

Set: trim28_23493425_cd71pluster119plus_sorted_from_bone_marrow_lof_mouse_gpl6887_gse44063
Study: GSE44063
Link: http://www.ncbi.nlm.nih.gov/geo/query/acc.cgi?acc=GSE44063
